Silenced gene: ANKRD13A
Species: Homo sapiens
Database: CM4AI KOLF21J CRISPRi Gene Perturbation Atlas, Harmonizome

Up-regulated genes (238):
S100A5, SERPINA11, SLC25A45, SLC31A2, CPNE5, POF1B, CYP17A1, RPL23A, RGS22, ABHD16B, DMRTB1, ZBP1, CD8B2, SCLT1, UGT2B15, LGALS2, STEAP2, EDN3, OR56A4, P2RX6, TAOK1, LCT, CIST1, SYNE1, TAS2R13,
SPMIP1, SPMIP3, NTSR2, ROPN1, SCN10A, NCF1, NPR3, PCDHGC3, KLF9, LOC114841035, AQP7B, FMO2, ABCA10, TBX6, PLOD3, CSMD3, RAB14, CDKN2A, EPCIP, OSTN, WDR20, CLNS1A, DDX1, ERCC4, ACSM1,
PRDM7, NOL6, MAGEB1, ACKR5, PECAM1, CD8B, TAFA3, CASQ1, WAS, CATIP, SCPPPQ1, RBM39, TSPAN1, CD8A, AQP4, LDB3, TIPE2, PEX10, LHX2, CA7, IL36R, SHC4, PNLIPRP2, BSND, ACTG2,
ICAM5, LRRIQ3, FGF6, BCO1, STARD3NL, CABP4, ARRDC3, ZNF850, PANO1, CHMP4B, NDST4, TNFRSF9, POLR3F, GEMIN7, AIRE, TPTE, LRRC8E, ARR3, ADCY4, SHISAL1, REP15, RHOBTB2, TNIP3, NIPSNAP3B, SLC25A6,
RNF222, ARMCX5-GPRASP2, ZNF85, NUDT18, TTK, CLEC4G, ZCCHC12, CIMAP1D, SMYD4, KCNJ10, CCN3, CCDC87, FCMR, KCNE1, DNAJC10, SPO11, GOLGA6B, KCNJ15, ATM, FECH, GCGR, GLYATL1B, EGFL6, OTC, LRRD1,
SIRPB1, ARHGEF15, LAMB3, BRD8, SYT5, LCN1, ATOH8, AKAIN1, DAO, UBL4B, DCAF4L1, CCR7, C13orf46, FGFBP2, VARS1, MCCD1, SCG2, ESX1, SLC9A3, C1QL2, CCDC92, HSPA1L, SLC2A7, TRPV5, CARD16,
AQP7, MYL10, NLGN1, CEP55, RASL12, TRIM15, BLCAP, STAB2, NR4A3, PXYLP1, FIS1, TTF2, TXNL4A, KIAA1755, TBX20, SPNS3, UCP1, ABHD1, CCR3, RIIAD1, C17orf107, PJVK, GALNT15, SERPINB3, MS4A13,
PADI1, ACTRT1, WNT7B, NOG, TMPRSS7, CHRNG, HEATR9, INCENP, UBE2U, UNC13C, SLC2A4, CD34, AMER3, ABCG4, SIRPD, FBXO39, DNAI7, ENTHD1, MICOS10, RAB1B, C9, NXT1, KCNIP1, IL1A, PHOSPHO1,
TCIM, ALDH8A1, RAD21L1, FPR3, WFDC10A, HNF1B, MLC1, SCGB3A1, PADI4, BCR, MEFV, UBE2C, ACOT1, HOGA1, RNF39, PRDM6, PRSS38, TMEM116, C18orf63, ATP2B3, ACSBG2, ARK2N, PNMA8C, CYP2D6, PROP1,
DMP1, SMPD1, KLHDC9, ITGAM, FGF17, C15orf62, POU5F2, MT1M, FAM240C, PKP1, FABP12, TNFSF10, ANKRD55
